Organism: Homo sapiens
Source: Enrichr library L1000 Kinase and GPCR Perturbations
Set type: genes differentially expressed after knockdown, knockout, mutation or overexpression of the named gene
Resource: https://clue.io/

Up-regulated or higher (300):
ABCC8 ABHD18 ACOX2 ADCY9 ADPRH ADRA1A ADRA2B AGAP2 AGPAT4 AKAP8L ALX3 ANAPC13 ANKRD36BP2 ANO2 AP1G2 APBB3 ARFGEF2 ARFRP1 ARSD ASMTL-AS1 ATP9A BAIAP3 BCL2L10 BPNT1 BTK
C5AR2 C8orf44 CAMK2A CAPN10 CASS4 CATR1 CCDC30 CCR4 CD300C CDH12 CEACAM4 CELA3A CEP164 CERNA1 CHRNA1 CHRNA4 CHRND CHRNE CLCN6 CMKLR2 CNGB3 CNOT4 COL13A1 COL21A1 COL6A1
CPA4 CRACDL CRHR1 CRTAC1 CRYBA2 CSF1 CSGALNACT2 CSH1 CSH2 CSHL1 CSRP2 CST2 CTRB2 CXCL13 CXCR4 DCAKD DEF6 DENND2B DENND2D DHRS1 DHRS12 DNAAF1 DNAH2 DNAJC4 DOC2B
DOCK9 DOP1A DRC11 DRG2 DUSP11 DUSP6 ECSIT EFEMP2 ERAP2 EXOC6B F2RL3 FAM13C FARP1 FARP2 FBXO4 FBXW10B FER1L4 FGF4 FRMD4B FSHB FYCO1 GABRR2 GDNF GH1 GH2
GHRHR GJD2 GMIP GNG5 GPR45 GPR65 GRAP GSTM5 GTF2F2 H2BC15 H2BC3 H6PD HADHB HCFC1 HCRT HDAC11 HERC6 HHIPL2 HOMER3 HOXA7 HPR ICAM3 ICAM5 ID2B ID4
IKZF4 IL21 IL26 IL5RA INPP4A INSRR IQCC ITIH3 IVD KCNA6 KCNC1 KCNG2 KDM8 KIF24 KLF6 KLHL9 KLKB1 KPLCE LARS2 LOC100130331 LOC100130741 LOC100287590 LPCAT4 LPL LY6G6E
MAGEL2 MAP3K19 MAU2 MCOLN3 MCTP2 MEAK7 MEF2D MGAT4B MGAT4C MIP MLF2 MTF2 MYBPH MYH6 MYL10 NAB2 NDUFV2 NEK4 NEU3 NFATC4 NOX3 NOX5 NPIPB3 NPPA NRDE2
NRIP2 NTF3 NTN1 NTSR2 OLAH OLIG2 OTOF PAPPA2 PCDHB8 PCNX1 PDCD6 PDE6B PDX1 PDZD7 PEX12 PFKFB2 PIK3R5 PKD2L1 PLA2R1 PLCB2 PLXNB1 PML POFUT2 POLR2J4 POMC
PPP4R2 PRAMEF12 PRDM8 PSG3 PSG7 PTAFR PTCH2 PTGER4 PTPRG PTTG2 RAB11FIP1 RAB3GAP1 RAB3GAP2 RANBP3 RASA3 RBP3 REPS1 RIN3 RNASE6 RNMT RPL10A RPL23AP7 RUSC2 SERPINA3 SHANK1
SIL1 SLC10A1 SLC15A1 SLC17A4 SLC26A1 SLC26A10P SLC38A10 SLC38A7 SLC4A5 SLC5A5 SLCO1C1 SLFN12 SNCA SNX13 SP100 ST6GALNAC4 STEEP1 STXBP3 STXBP6 SUGP1 SUGP2 SUPT7L SYT13 TAF4B TANK
TAOK2 TAS2R9 TBC1D8B TECTA TENT5A THAP9 THRB TLE6 TLL2 TMEM212 TMEM267 TMEM39A TNFSF12 TNNI3 TNPO2 TP53AIP1 TPH1 TRAK1 TRAPPC6A TRMT11 TRPC2 TRPC5 TRPM1 TSPY1 TUBGCP4
TULP1 TVP23B TXNIP UBXN4 UCP1 UNC5C VCX2 VPS52 WDR25 YIPF6 ZFHX2 ZFP30 ZKSCAN1 ZNF140 ZNF157 ZNF214 ZNF224 ZNF257 ZNF292 ZNF322P1 ZNF395 ZNF493 ZNF629 ZNF671 ZNF710

Down-regulated or lower (300):
ZWINT, TNPO3, SLC7A1, UMPS, CDC20, HSPA5, RAN, H3C6, THAP4, UPB1, BMP6, ZMYM4, PSMG1, NUP62CL, PRODH2, TMPO, HABP2, EPHB4, ANTXR1, CAP1, WDR62, STMN1, NRF1, FAM186A, NDUFA9,
TAAR5, DPYSL2, NCAPH2, CENPM, TRIP13, CNIH3, SAV1, LSM12, PDHA2, UNC119B, SLC45A2, MYBPC3, SCAMP5, LMTK2, CHTOP, ADNP2, MTERF3, TYMS, SHBG, MRM3, TSSK1B, PXN, SLC2A1, KLHL22, THAP1,
SLC2A4RG, SPEF1, MELTF, PRRG2, RPL23A, DDX50, SLC9A8, SACK1E, TRAPPC3, FTL, YY1, CENPO, DGKQ, MBD5, SLC5A2, DNAJC9, E2F1, RPP30, PIK3R2, TROAP, CR2, GALR2, PFAS, EAF2, ABRAXAS2,
OPN1SW, PIK3C3, ADSL, PCDHA9, NPM3, MBNL1, CKAP2, TOMM70, SLC9A3, GAPDHS, ANKEF1, NUP37, H2AX, MAP4, NME1, GPR25, PVRIG, KPNA2, RNASET2, PGP, MPL, NAA80, WDR4, H2AZ1, CCT8L2,
ZNF343, WDR76, ERICH1, NDST4, MET, GLUD2, DNAJB4, KDSR, MYNN, POLE2, NCAPG2, UBE2O, POLR2C, BIRC5, GTSE1, ERCC6L, TGOLN2, MACROH2A2, ADGRF5, KAT6A, EEF1A1, TRAF2, PHB2, DEGS1, FEN1,
ZNF32, MRTO4, EDA, POLQ, LMBR1L, TPI1, URB2, TMEM126B, TTC12, APOL5, SPPL2B, FOXM1, HDHD5, SLC38A2, SPDL1, CYP4A11, SRSF7, DCTN5, ALKBH4, COPS7B, FOXN2, NUDT1, TMEM106B, PRDM1, CAPN5,
CRABP1, DBNDD1, NUP43, PLK4, PSD4, CMPK1, BICD2, CIAO1, KIF23, TMEM248, POLE, SEPTIN9, PASK, SRSF2, SLC37A4, MPP1, SPAG5, IFT122, CAMTA1, GOLGA7, PRRC2A, LIMK1, USP24, KRABD4, AKIP1,
DNAJC1, CCDC9, HJURP, CBL, NFRKB, ZNF646, EFL1, AP1S1, PUS1, KIF18A, AFF1, CSTF1, PRKRA, PSMB6, NEUROD4, FAM76A, MYO10, KLHL11, HTR1D, GPATCH4, H2AC8, ABI2, AKAP3, CASR, CENPI,
TUBG2, ME1, NPDC1, POLB, RRP7A, MCTS1, PPM1G, ANKRD40, CEP43, WDFY3, ATF1, RRH, PCBP2, BRCA1, DCAF13, HMGB3P1, EPB41L4A, ADM, CLDN11, EIF4G2, RMI1, NAALADL1, TKT, SF3B2, HTR6,
SNX1, LPA, CAV1, CAD, DLGAP5, FBXO5, TBC1D13, NUP214, TCP1, UMOD, PLK1, MLH1, NUP107, TOP3A, TUBA8, STX2, VDAC3, NRBP1, WAPL, CYP4A22, SLC7A4, ZBTB7B, FRMD8, TIMELESS, FNDC8,
C1orf159, SLC49A3, CCNF, POP1, AIMP2, NUCLEOLIN, H2AC11, RUFY3, DEPDC1, PMS2P5, RPL41, TMEM183A, SMARCD1, COPS6, GUCA1B, CLN6, DOCK5, PLA2G3, TRIP4, ZBTB24, RANGAP1, FKBP6, SH3TC2, SAR1A, MEX3D,
CAND1, SMC2, TSN, PTPA, DUX1, POLR3K, DDX47, PYHIN1, CHEK2, AK2, CCDC57, TMSB10, CETP, MRM2, KCTD7, ZNF253, POU6F1, MLEC, CSTF2, FUZ, YIPF1, CFTR, CDKN3, CFAP45, PCNP

Gene set: GPR142 knockdown 96h A549
